Gene set: fluorometholone-2509
Species: Homo sapiens
Database: Harmonizome dataset CMAP Signatures of Differentially Expressed Genes for Small Molecules
Set type: small molecule perturbation
Association: gene-small molecule associations by differential expression of gene following small molecule perturbation
Measurement: gene expression by microarray

Increased expression (99):
AASS, ABCB1, ABCC3, ACO2, ADAM5, ADAMTS8, ADORA3, ADTRP, AGGF1, APOA1, AREG, ASAP3, ASPH, B9D1, C4BPA, CAMK2B, CCL20, CD163, CEACAM5, COL4A3, CSGALNACT1, CTNND2, CYP3A43, DNAJC28, DOK5,
DUSP1, ELK3, ENPEP, F2RL3, FCGR1A, FDPS, FKBP5, FLT3, GPR35, GZMK, HCN4, HDAC11, HPGD, HRK, HSD17B6, HTR1F, IGH, IL13RA1, IL1R2, IQCK, KCNN1, KLF9, KLHL20, KLK10, KRT9,
LAMA4, LDB3, LILRB3, LTBP2, MANSC1, MEG3, MET, MISP, MPPE1, MTARC1, MTRF1L, MTSS1, NCAM1, NPY6RP, OMD, OXCT2, PAX7, PDE12, PDE6B, PDE8B, PER1, PIK3IP1, PLSCR3, PRDM14, PRKCQ,
PSMD5, RAB26, RAD51B, RARRES2, RBBP9, RGS5, RHOH, RUNX1, SDC2, SEC14L1, SELP, SH2D1A, SSPN, SVIL, SYCP1, TAT, THBS1, TMT1A, TRH, TRO, TSC22D3, TSPAN6, VDR, ZBTB16

Decreased expression (98):
- AXIN1 (axin 1)
- INF2 (inverted formin 2)
- OPA3 (outer mitochondrial membrane lipid metabolism regulator OPA3)
- OLR1 (oxidized low density lipoprotein receptor 1)
- DNMT3B (DNA methyltransferase 3 beta)
- ADGRA3 (adhesion G protein-coupled receptor A3)
- NCS1 (neuronal calcium sensor 1)
- ENAH (ENAH actin regulator)
- ANKRD55 (ankyrin repeat domain 55)
- USB1 (U6 snRNA biogenesis phosphodiesterase 1)
- HAMP (hepcidin antimicrobial peptide)
- CORT (cortistatin)
- ARHGAP12 (Rho GTPase activating protein 12)
- ZC3H3 (zinc finger CCCH-type containing 3)
- THBS4 (thrombospondin 4)
- ASB7 (ankyrin repeat and SOCS box containing 7)
- BBOF1 (basal body orientation factor 1)
- USP5 (ubiquitin specific peptidase 5)
- FBXL6 (F-box and leucine rich repeat protein 6)
- INO80D (INO80 complex subunit D)
- KMT5A (lysine methyltransferase 5A)
- CTNNBIP1 (catenin beta interacting protein 1)
- ST3GAL5 (ST3 beta-galactoside alpha-2,3-sialyltransferase 5)
- TEDC2 (tubulin epsilon and delta complex 2)
- MMP2 (matrix metallopeptidase 2)
- PODXL2 (podocalyxin like 2)
- DHRS11 (dehydrogenase/reductase 11)
- RRAS (RAS related)
- MMP9 (matrix metallopeptidase 9)
- TESK1 (testis associated actin remodelling kinase 1)
- CX3CR1 (C-X3-C motif chemokine receptor 1)
- ZC2HC1A (zinc finger C2HC-type containing 1A)
- SPATA20 (spermatogenesis associated 20)
- TNFRSF14 (TNF receptor superfamily member 14)
- GTF2H2B (general transcription factor IIH subunit 2B (pseudogene))
- RPA4 (replication protein A4)
- PARG (poly(ADP-ribose) glycohydrolase)
- NIPSNAP3B (nipsnap homolog 3B)
- MRNIP (MRN complex interacting protein)
- CCL2 (C-C motif chemokine ligand 2)
- FAM204A (family with sequence similarity 204 member A)
- TET3 (tet methylcytosine dioxygenase 3)
- DRAM1 (DNA damage regulated autophagy modulator 1)
- CDK20 (cyclin dependent kinase 20)
- MTG1 (mitochondrial ribosome associated GTPase 1)
- MYBBP1A (MYB binding protein 1a)
- ANKRD13C-DT (ANKRD13C divergent transcript)
- KBTBD4 (kelch repeat and BTB domain containing 4)
- RPS6KA4 (ribosomal protein S6 kinase A4)
- MINDY1 (MINDY lysine 48 deubiquitinase 1)
- SPATA7 (spermatogenesis associated 7)
- MICOS10P1 (MICOS10 pseudogene 1)
- FURIN (furin, paired basic amino acid cleaving enzyme)
- LOC100287590
- VPS33A (VPS33A core subunit of CORVET and HOPS complexes)
- FICD (FIC domain protein adenylyltransferase)
- MAGEF1 (MAGE family member F1)
- EMSY (EMSY transcriptional repressor, BRCA2 interacting)
- NBEAL2 (neurobeachin like 2)
- NPIPB3 (nuclear pore complex interacting protein family member B3)
- SCML1 (Scm polycomb group protein like 1)
- MCOLN1 (mucolipin TRP cation channel 1)
- KIF1B (kinesin family member 1B)
- HSPA1L (heat shock protein family A (Hsp70) member 1 like)
- HYAL2 (hyaluronidase 2)
- ZNF696 (zinc finger protein 696)
- LZTFL1 (leucine zipper transcription factor like 1)
- MYH15 (myosin heavy chain 15)
- TSSC4 (tumor suppressing subtransferable candidate 4)
- SIK1 (salt inducible kinase 1)
- MBTD1 (mbt domain containing 1)
- LRP3 (LDL receptor related protein 3)
- STBD1 (starch binding domain 1)
- HEMK2 (HemK methyltransferase 2, ETF1 glutamine and histone H4 lysine)
- GAMT (guanidinoacetate N-methyltransferase)
- FOXRED2 (FAD dependent oxidoreductase domain containing 2)
- ARHGEF10L (Rho guanine nucleotide exchange factor 10 like)
- HDHD3 (haloacid dehalogenase like hydrolase domain containing 3)
- ZNF37BP (zinc finger protein 37B, pseudogene)
- IL1B (interleukin 1 beta)
- UNC13B (unc-13 homolog B)
- FBXL15 (F-box and leucine rich repeat protein 15)
- MTERF1 (mitochondrial transcription termination factor 1)
- TRAPPC14 (trafficking protein particle complex subunit 14)
- SPATA2L (spermatogenesis associated 2 like)
- IRF1 (interferon regulatory factor 1)
- PBX3 (PBX homeobox 3)
- DENND1A (DENN domain containing 1A)
- ECM1 (extracellular matrix protein 1)
- TNIP1 (TNFAIP3 interacting protein 1)
- TSPAN13 (tetraspanin 13)
- PLA2G15 (phospholipase A2 group XV)
- LRFN4 (leucine rich repeat and fibronectin type III domain containing 4)
- LGR4 (leucine rich repeat containing G protein-coupled receptor 4)
- MINDY3 (MINDY lysine 48 deubiquitinase 3)
- ELP6 (elongator acetyltransferase complex subunit 6)
- TMEM212 (transmembrane protein 212)
- ACADS (acyl-CoA dehydrogenase short chain)
